Gene list: BRD-K32536677_AGK-2_MCF7_24_h_0.04_um
Species: Homo sapiens
Database: Harmonizome dataset LINCS L1000 CMAP Signatures of Differentially Expressed Genes for Small Molecules
Set type: small molecule perturbation
Association: gene-small molecule associations by differential expression of gene following small molecule perturbation
Measurement: gene expression by L1000 assay

Increased expression (33):
1060P11.3, A2M, APOE, ARG2, CCL5, CD36, CLEC2B, CSNK1E, CX3CR1, DEPP1, DNTTIP2, ENPP2, FST, GDPD5, GZMA, HDGFL3, HNMT, HSD17B11, KLRK1, MAP4K4, MTSS1, NES, NFATC3, PTN, S100A6,
S100A9, SDC2, SETBP1, SOX9, THBS4, TNFRSF21, TUBB2A, TXNIP

Decreased expression (30):
GCH1, SNX13, KLK10, FOSB, ITM2C, MAGEA3, ADGRG6, MFAP3L, EIF5A, TES, CAV1, MSLN, BCL6, LACTB2, SCNN1A, UGT2B17, CDKN2C, ALCAM, PSENEN, SLC38A1, LMO3, LXN, PON2, NETO2, PAPSS2,
MAGEA6, FZD6, DCN, GPI, CD302
